CPC008 A375 24H-ncgc00185087-01-10.0
Homo sapiens, Enrichr library LINCS L1000 Chem Pert

Set type: genes differentially expressed after treatment with a drug or compound
Resource: https://clue.io/

Up-regulated or higher (67):
- NR1H2 (nuclear receptor subfamily 1 group H member 2)
- DCAF6 (DDB1 and CUL4 associated factor 6)
- DGCR6L (DiGeorge syndrome critical region gene 6 like)
- PRG4 (proteoglycan 4)
- STIMATE (STIM activating enhancer)
- H2BC8 (H2B clustered histone 8)
- KIF22 (kinesin family member 22)
- TCP10L (t-complex 10 like)
- ELOVL6 (ELOVL fatty acid elongase 6)
- CFLAR (CASP8 and FADD like apoptosis regulator)
- COCH (cochlin)
- PRPF40A (pre-mRNA processing factor 40A)
- P2RY14 (purinergic receptor P2Y14)
- MPC2 (mitochondrial pyruvate carrier 2)
- RENBP (renin binding protein)
- CCND2 (cyclin D2)
- DCAF11 (DDB1 and CUL4 associated factor 11)
- FSD1 (fibronectin type III and SPRY domain containing 1)
- RTN3 (reticulon 3)
- IFNW1 (interferon omega 1)
- CYP1A2 (cytochrome P450 family 1 subfamily A member 2)
- PKP3 (plakophilin 3)
- ZBED8 (zinc finger BED-type containing 8)
- ITIH4 (inter-alpha-trypsin inhibitor heavy chain 4)
- RSU1 (Ras suppressor protein 1)
- OLFML2B (olfactomedin like 2B)
- IMP4 (IMP U3 small nucleolar ribonucleoprotein 4)
- HSPA1L (heat shock protein family A (Hsp70) member 1 like)
- CASC3 (CASC3 exon junction complex subunit)
- HUNK (hormonally up-regulated Neu-associated kinase)
- CEBPD (CCAAT enhancer binding protein delta)
- SYNE2 (spectrin repeat containing nuclear envelope protein 2)
- NRXN3 (neurexin 3)
- PCCB (propionyl-CoA carboxylase subunit beta)
- PSMA7 (proteasome 20S subunit alpha 7)
- WASHC3 (WASH complex subunit 3)
- ACTB (actin beta)
- CYP3A43 (cytochrome P450 family 3 subfamily A member 43)
- ASCL1 (achaete-scute family bHLH transcription factor 1)
- AP1S1 (adaptor related protein complex 1 subunit sigma 1)
- HTR5A (5-hydroxytryptamine receptor 5A)
- ZWILCH (zwilch kinetochore protein)
- GNL3L (G protein nucleolar 3 like)
- TP53 (tumor protein p53)
- POU5F1B (POU class 5 homeobox 1B)
- NTRK2 (neurotrophic receptor tyrosine kinase 2)
- ATP6V0E1 (ATPase H+ transporting V0 subunit e1)
- NT5C (5', 3'-nucleotidase, cytosolic)
- HERC5 (HECT and RLD domain containing E3 ubiquitin protein ligase 5)
- ING1 (inhibitor of growth family member 1)
- INF2 (inverted formin 2)
- DTX2 (deltex E3 ubiquitin ligase 2)
- PATJ (PATJ crumbs cell polarity complex component)
- QKI (QKI, KH domain containing RNA binding)
- TBC1D1 (TBC1 domain family member 1)
- B9D2 (B9 domain containing 2)
- OSGIN1 (oxidative stress induced growth inhibitor 1)
- EI24 (EI24 autophagy associated transmembrane protein)
- CNPPD1 (cyclin Pas1/PHO80 domain containing 1)
- HUS1 (HUS1 checkpoint clamp component)
- NPM1 (nucleophosmin 1)
- TCP11L1 (t-complex 11 like 1)
- DUSP22 (dual specificity phosphatase 22)
- ARMH3 (armadillo like helical domain containing 3)
- DDB2 (damage specific DNA binding protein 2)
- SEC63 (SEC63 protein translocation regulator)
- ZWINT (ZW10 interacting kinetochore protein)

Down-regulated or lower (175):
GDI2, SATB1, GK, GUCY1A2, AP3S2, ACTB, ANKHD1, ADGRE3, AMH, FRAT2, DUSP3, ALAD, IL1B, ZC2HC1C, CDKL5, HNRNPC, FBXO11, MYL9, ACOT13, ARHGEF40, TOR1A, FOLH1, ARMC8, PLSCR4, EHMT1,
GTF2A1, ANXA5, DBN1, ITGB5, ANKLE2, APPBP2, CDC123, CDC14A, CCZ1, HMGCS1, ADCY1, DCAKD, KIFBP, ITCH, PODXL, CETP, CNIH1, TFDP1, GML, GRAMD1C, ECEL1, H2AC8, SOX11, ADAM5, GABRR2,
CDC16, SACK1E, H2AZ2, FUBP1, ARHGAP25, JMJD6, CDV3, IKBKE, CD86, CCDC33, RPN1, HK1, KIAA0319L, APAF1, STAT5B, CLDN9, GPATCH3, DEGS1, GNPDA1, ATP6AP2, GSTA1, LINC00574, RFX1, ASTN1, ELMO1,
FERMT2, ARHGAP26, DSCC1, EGFR, ALOX12B, TXNL4B, BTN3A1, GUCA2B, ADSS2, H3C11, GNB3, GPR25, DCP1A, GPX7, ALOX12, PIGB, GMIP, DHRS11, MACF1, CCDC40, CASP10, GABRG2, H2BC9, CLBA1, RTL10,
PLS3, LSR, ATP5MJ, AP4S1, CEACAM21, GMPR2, CALM1, RPL39L, GABRA5, FGFR2, GORASP2, DAXX, CRK, CENPA, GPM6A, C2CD2, ASB1, FGF18, CNTLN, CCL5, KHDC4, ANKRD36BP2, SMYD3, ANKRD27, BAD,
CHD9, TIMM17B, CDH18, CD47, H2BC5, RETREG2, CIAO3, KNOP1, CHKA, CIC, CAV1, COL4A6, DDOST, ENOPH1, ARSB, CDK10, CAPNS1, GPR176, BOP1, PLEKHH3, GFI1B, HROB, PSME2, COL5A1, HAUS7,
ARHGDIB, FCAR, ANXA3, OXCT1, ASPH, CTRL, ATP6V1D, ARL1, GRK3, GNAS, LAGE3, FRAT1, COA1, CES3, ECPAS, DPY19L2P2, NENF, CCT8L2, MELK, CD84, EED, HSPG2, EIF4G1, ERI2, GDF2
